# GSE203308_7_v_0_brf1_mouse

Organism: Mus musculus (genes given as human orthologs)
Source: Harmonizome dataset RummaGEO Gene Perturbation Signatures
Set type: gene perturbation
Association: gene-gene perturbation associations by differential expression of genes across RNA-seq samples from NCBI GEO
Measurement: gene expression by RNA-seq

scrbd4 cell line st2 stromal cells scramble control shbrf1 osteoblast differentiation vs cell line st2 stromal cells maf1 overexpression osteoblast differentiation (RummaGEO, )

Increased expression (314):
ABLIM1, ABT1, ACADSB, ACAT1, ADAMTS6, ADGRG1, ADGRG6, AGER, AGPAT2, AGPAT4, AK6, ALG9, ANGPTL4, API5, ARHGAP44, ARL15, ARL16, ARRDC3, ARSK, ASL, AUH, B3GALT1, BCL10, BDNF, BLOC1S5,
BOC, BRF2, BRINP1, BTF3, C11orf71, C22orf39, C5orf15, C5orf24, CABP2, CALM1, CASP6, CAVIN2, CCDC122, CCDC127, CCDC9B, CCN3, CCNH, CCNO, CD1D, CDKN1B, CFAP20, CKMT1B, CLDND1, CLMB, COG2,
COPE, COPZ1, CPNE1, CPZ, CREBZF, CSRP2, CTNNBL1, DBN1, DDX59, DERA, DGUOK, DHRS3, DLX1, DPM2, DPYSL3, DRAM1, DSE, DTNBP1, DUS1L, DUSP22, ECI2, ECM2, EDC3, EEF1G, EHMT1,
EIF3M, EIF4A1, EMC8, EMP1, ENDOG, ENPEP, ERAL1, ERLIN1, EVL, EXOC3, FAM193B, FAM241B, FARSA, FAT4, FBH1, FBXL7, FHL1, FNTA, FSAF1, FST, FSTL1, FZD4, GADD45GIP1, GATM, GGPS1,
GLRX, GMDS, GOLGA7, GPRC5A, GRAMD4, GTF2F2, HACD3, HACD4, HAS2, HDAC3, HDGFL3, HDIP1, HEBP2, HEXIM1, HMGN2, HNRNPK, HP, IL13RA1, IPPK, ISCA1, ITIH2, JAM3, KDELR3, KIAA1217, KLHL33,
LAMA2, LAP3, LCMT2, LDHB, LDLRAD3, LGALS8, LPAR4, LPCAT1, MACROH2A2, MAF1, MAGED2, MAK16, MAP3K14, MAPDA, MATN4, MCCC2, MCFD2, MDFIC2, MED10, MFAP5, MMADHC, MORF4L2, MPLKIP, MRPL17, MRPL36,
MRPS27, MTRR, MYLIP, MYLK3, NAA35, NAPRT, NCAM1, NDEL1, NELFB, NFKBIA, NMD3, NOAZFP, NOP16, NRBP1, NSFL1C, NSUN2, NTHL1, NUDT21, NXN, OGN, ORC6, OSER1, OTULIN, PAK1IP1, PALMD,
PARK7, PDCD6, PDLIM7, PEX3, PJVK, PLCL2, PLK2, PLPP1, PLSCR2, POLR2C, PPIE, PPP1R3C, PPP4C, PRKAR1A, PRKD1, PRKRA, PRMT1, PRMT7, PSMA2, PSMD10, PSTPIP2, PTPRF, PTPRK, PWP1, PYCR1,
QNG1, QSOX2, RAB27B, RAB28, RAB30, RABGAP1, RABGEF1, RACK1, RAE1, RALA, RBBP9, RCE1, RCN1, RCOR2, RFESD, RGS19, RIOK1, RNF122, RNF4, RPL14, RPL27A, RPL7, RPL7A, RPS13, RPS16,
RPS3A, RPS5, RPS9, RRAD, RRP36, RSL24D1, RYK, SCAMP1, SCN3A, SDC4, SECISBP2, SGCE, SH3BP5L, SH3GL3, SIAH1, SIGMAR1, SIN3B, SIX1, SLC26A7, SLC30A5, SLC35B3, SLC7A6, SLC7A6OS, SMU1, SNRPB,
SNX7, SPARC, SPHK1, SPIRE2, SPON2, SQOR, SRSF3, SRSF6, SSBP2, SSR1, STRBP, STRN3, SUMF2, SYS1, TBC1D10C, TBC1D14, TBC1D7, TBCC, TCEA2, TCEAL8, TCEANC, TCP11L2, TDRP, TEN1, TERF2IP,
TES, THOC3, TM2D2, TMEFF1, TMEM128, TMEM141, TMEM167A, TMEM203, TMEM218, TMEM242, TMEM267, TMEM64, TMOD3, TOMM22, TOR1B, TP63, TPM1, TPM2, TPM4, TRAF2, TRDMT1, TRIQK, TUBB2A, TXNDC5, UQCRFS1,
URM1, USE1, VDAC3, VPS4A, WDR41, WDR83, XXYLT1, ZFAND5, ZNF276, ZNF32, ZNF410, ZNF821, ZSCAN12, ZSWIM6

Decreased expression (520):
AAAS, AAK1, ABCA2, ACACB, ADAM12, ADAM23, ADAR, AEN, AGFG1, AGT, AHNAK2, AKAP12, AKT3, ALS2, AMOTL1, ANK2, ANKHD1, ANKK1, ANKRD29, ANO3, APC, APOL6, APPL2, AQP7, ARHGAP11A,
ARHGEF6, ARID4A, ARMC9, ASPHD2, ASPM, ASPNAT, ASS1, ATAD2, ATM, ATXN2, AVL9, AVPR1A, BARD1, BATF2, BAZ1B, BGLAP, BLM, BRCA1, BRIP1, BSN, C10orf71, C1orf115, C2CD3, CACNA1C, CAV1,
CC2D2A, CCDC152, CCDC18, CCDC93, CCNA2, CCND1, CCRL2, CD274, CD33, CD68, CD80, CDC42BPG, CDCA2, CDK15, CENPO, CEP128, CEP162, CEP164, CEP192, CEP97, CHAF1A, CHMP4C, CHN1, CIT, CLASP2,
CLCN7, CLDN15, CLIP3, CLSPN, CMPK2, CMTR1, COBLL1, COL15A1, COL18A1, COL5A3, COL6A3, CORO2B, CORO6, CPAP, CPEB3, CREBL2, CSF2RB, CTNNB1, CTNS, CTSD, CTXND1, CUL9, CYP1B1, CYP26B1, CYP27A1,
CYP39A1, CYP4V2, DCP2, DENND1B, DENND4C, DES, DHX58, DLL1, DNAAF9, DNAJC18, DNMT1, DOCK9, DSCC1, DST, DTL, DTX3L, DUSP3, DUSP4, DZIP1, E2F7, E2F8, EBP, ECHDC1, ECT2, EFR3B,
EIF4G3, EML2, ENPP2, ENPP4, ENPP5, EPB41, EPB41L3, ERCC6L, ESPL1, ETS2, EXO1, EXOC4, EZR, F7, FABP3, FAM111A, FAM117B, FAM124A, FAM13A, FAM13B, FANCD2, FANCM, FBXO40, FBXO44, FCHO1,
FGD4, FGF10, FN1, FNIP2, FOXM1, FRMD4A, FRRS1, FRYL, FUCA2, FURIN, FXYD1, FYCO1, G6PC1, GABRG3, GAREM1, GASK1A, GASK1B, GCA, GCLM, GNPDA1, GOLGA4, GPC1, GPC6, GPR137B, GPR19,
GRIA3, GTSE1, GYG1, HASPIN, HAUS6, HDAC6, HDAC9, HELZ2, HEPH, HERC2, HERC6, HIP1, HJURP, HK2, HMGA2, HNRNPUL2, HSD17B7, HSPA12A, HSPH1, HYKK, IBSP, IFI27L2, IFIH1, IFIT2, IGF2R,
IGFBP5, IKBKE, IL17RA, INCENP, IRF7, IRS1, ITGA7, ITGAL, ITGB3, ITM2A, ITPRIP, IWS1, JAM2, KCNAB1, KCNAB2, KIAA0408, KIF14, KIF24, KIF4A, KIF5B, KIF5C, KLF11, KLHL24, KLHL29, KMT2E,
KNTC1, KRABD3, LAMA4, LGALS3BP, LGR5, LIG1, LIMCH1, LIN54, LIPE, LIPG, LMAN2L, LMBRD2, LMO2, LPIN1, LRCH1, LRMDA, LRP12, LRP8, LRRC34, LRRC74B, LRRK1, LRRN3, LY6E, LY75, MAMLD1,
MANBA, MAP1B, MAP4K4, MAP7D2, MARK1, MBNL1, MCM10, MCM3, MCM6, MDFIC, MEF2C, MEGF10, MELK, MFSD6, MIA3, MINDY2, MITF, MLH3, MMP2, MMS22L, MOCOS, MORN4, MR1, MROH1, MROH2A,
MTUS2, MUC19, MUC5B, MX1, MYBL1, MYCBP2, MYO1D, MYO1E, MYO5A, NAMPT, NAP1L2, NAV1, NAV2, NCAPD2, NCAPG2, NCEH1, NDC1, NEK2, NEURL1B, NHSL3, NIPAL1, NLRC5, NPC1, NPY4R, NR2E1,
NRCAM, NRN1, NRP2, NRXN2, NUDT14, NYAP1, OAS3, OGDHL, OLFM1, OPTN, OSBPL1A, PARP11, PARP14, PARP4, PAX5, PCDH7, PCNT, PDE1B, PDE4A, PDGFC, PDK4, PEA15, PHTF1, PI4KA, PIANP,
PIKFYVE, PIP4K2B, PITPNM2, PLD2, PLEKHB2, PLEKHH2, PLXNA2, PLXNB3, POLA1, POLE, POU2F1, PPARG, PPARGC1B, PPEF1, PPIP5K1, PPM1D, PPP1R9B, PRC1, PRDM8, PREX2, PRKCB, PRR11, PRXL2A, PRXL2B, PSIP1,
PSMA1, PSMA8, PSRC1, PTGER4, PTGS1, PTH1R, PTPN14, RAB27A, RAB3GAP2, RAD50, RAD54B, RAD54L, RALGAPA1, RAP1GAP, RASA4, RB1, RBM47, RCOR3, RENBP, RERE, RGS16, RIGI, RNF157, RNF213, RRM2,
RSAD2, RSPO3, RYR1, SAMD8, SAMD9L, SART3, SCAMP5, SCARB2, SCLY, SCRN1, SDC3, SEC14L2, SELENOP, SERAC1, SFT2D2, SGMS1, SGO2, SGPL1, SGSH, SH3PXD2B, SHANK2, SHMT1, SLAIN2, SLC15A4, SLC39A10,
SLC39A6, SLC40A1, SLC41A2, SLC44A1, SLC52A3, SLC5A7, SLC66A3, SLC7A7, SMC2, SMCHD1, SNCG, SNX9, SOAT1, SOD3, SORT1, SP100, SP7, SPECC1, SQSTM1, SRPK1, SRPK2, SSX2IP, STAC2, STARD8, STARD9,
STAT2, STEAP2, STIL, STON2, STX11, SV2A, SVEP1, SYNC, SYNPO2, SYT13, SYTL5, TAOK3, TAP1, TAP2, TARBP1, TBC1D24, TBC1D31, TCAF1, TCF7, TCP11L1, TDRD7, TFEC, TGFBR1, THADA, THRB,
TIMP3, TIMP4, TINAGL1, TJP2, TLR3, TM9SF2, TMEM156, TMEM177, TMEM182, TMEM200A, TMEM245, TMEM273, TMPO, TMPPE, TNC, TOP2A, TOPBP1, TOR1AIP1, TOR1AIP2, TOR3A, TP53INP1, TPP1, TRARG1, TREM2, TRIM21,
TRIM25, TRIM37, TRIM54, TRIM56, TRIM63, TTK, TUBGCP6, TULP4, TXNDC16, UBA7, UBN1, UGT3A1, USP1, USP18, USP2, USP32, USP48, USP54, VANGL2, VAV1, VIPR1, VPS13C, VPS13D, VWF, WASHC2C,
WBP2, WDR7, WDR72, XDH, YPEL2, ZC3HAV1, ZCCHC2, ZEB1, ZFHX2, ZFR, ZFYVE26, ZMAT3, ZNF142, ZNF205, ZNF367, ZNF382, ZNF467, ZNF521, ZNF609, ZNFX1

Study: GSE203308
Link: https://rummageo.com/term-search?q=GSE203308
